Gene list: NRBP2 knockdown 96h A375
Species: Homo sapiens
Database: Enrichr library L1000 Kinase and GPCR Perturbations
Set type: genes differentially expressed after knockdown, knockout, mutation or overexpression of the named gene
Resource: https://clue.io/

Up-regulated or higher (300):
HK2, PKP2, CACNA1E, CDKL1, PPP1R13B, FBXW10B, LDLRAD4, PNMT, HOXC10, FTCD, IFNA14, KRTAP5-9, MMACHC, CEBPD, TMEM238L, DOP1B, DRICH1, TAT, POU4F3, MRAS, ELP6, HTR7, PSMA7, RGR, MMP13,
HS6ST1, ZNF79, SH2D3C, ITFG2, CSK, DAXX, MTA1, THRA, ZNF197, ERCC1, ZFP36L1, SAG, IFNA4, GPR32, EIF3G, NUP85, WARS2, NECTIN1, INSL3, GAS8-AS1, ADD2, METTL13, ANKRD53, HNF1A, SLC16A8,
OAS2, TGIF2, ZNF652, UBC, ZNF222, PRPF6, APLP1, OR10J1, POLR1G, DIXDC1, ADAM8, SRSF10, LARP7, GNAT2, MRPL28, TAF1C, QTRT1, GPR63, RAB23, SLIRP, SLC6A13, TPP2, TACR2, TKFC, CNR2,
PDX1, EXPH5, SNRK, SYMPK, GCN1, SIX6, NR5A1, TRIP13, ASCL3, OGFRL1, ACKR5, EPB41L5, CRKL, EIF2AK1, SHMT1, BUD31, PRDM11, GLI2, ACE2, CACNA2D1, MGC2889, DNAAF8, ACBD4, FAM163A, XAB2,
MYL4, MID2, TMEM140, SQOR, ICOSLG, UPK2, TAAR2, NTSR1, RNPEP, PPP1R12B, BCL11A, TIMP3, SUZ12P1, ADAMTS6, CXXC4, TNMD, GPR176, SPOUT1, OPN1SW, EIF2S3, TRIB3, NFATC4, GPER1, LIN37, TERF2,
WSCD2, BCCIP, EMID1, PCDHGA8, ABO, BCL2L11, CLN6, MEN1, PKNOX1, TMEM208, PPP1R3D, KIF17, DLGAP1, MSH3, RSL24D1, DDX27, DCLK2, GRM6, DBF4B, UBE2H, KLKB1, MMP24, IL23A, ZNF224, RAD52,
NCLN, FAM215A, LOC100507630, BRINP2, NOP16, INTS3, POU5F1P4, MOK, RRP7A, CNGB1, ZC3H15, LHX2, TSR3, PAIP2B, MASP1, ARTN, LOC100131532, SLIT3, RGS12, DTWD1, CCT4, LATS1, CDK10, LRRC61, CELF1,
SUPT20H, GUCY1A1, ASCC1, IER5, ETV3, OBI1, MYL9, MAP1B, CAMSAP2, PHF10, CIAO3, GALR3, TBC1D8B, GCC1, OR7C1, RAB11FIP3, GPR85, RNF10, ZNF576, MAB21L2, GCGR, NCR2, CROCCP3, SGCA, SMG9,
PUS1, PDCD11, GRM8, CHAT, PRMT5, RPL37, KCNB2, SFI1, AVPR2, LAT2, HCG4B, PTPN14, EIF2B2, WWP2, ADAMTS12, UCHL5, STEEP1, RABEPK, IL12RB1, VEZT, EIF3M, RBM41, PEX16, CDC42BPB, A4GNT,
CDC16, TAP2, MRM3, LIMK2, PLAAT2, SAP30BP, ENTREP2, GABRA4, DOC2A, RXRG, MISP, TTLL4, DSCC1, TAS2R3, MBL1P, TTLL12, SFSWAP, TERT, UPF1, RARS1, FICD, SLC25A28, PES1, RREB1, DUSP11,
RPS6KA6, PTGS2, TBCC, UPB1, TRIM15, ATP5PO, MYRIP, TAB1, SPINT3, FBXL14, PROCR, OR6A2, RNF40, IL9R, FGFR3, TAS2R1, ULK4, DDX51, ICA1, ATP7B, TACR1, PTPRF, ZNF204P, CYP20A1, NFE2L1,
FAM106A, MRPL4, RECQL5, WRNIP1, PDXK, KCNA5, FBXL12, ZNF133, KRTAP2-4, NSUN5P2, ACTL7B, PPCDC, DOCK6, PRR15L, SEPTIN6, ETV6, TAF1A, ABCC9, KIAA1654, NKX3-1, ZNF12, RNF31, SMARCAL1, FGF16, SUPT3H

Down-regulated or lower (300):
AAMDC, ABCB1, ABHD10, ABI2, ADAM20, ADCY6, ADPRH, ADRA1D, AGFG1, AKR1C3, ALG6, ALKBH4, ALPI, ANTXR1, ANXA2P1, ANXA2P2, AP1S2, APOL6, ARHGAP24, ARK2N, ASB8, ASCC2, ATP1B3, ATP9B, AZI2,
BEAN1, BFSP1, BTNL8, BZW1, CACNA1A, CAMK2B, CAMK4, CATSPERG, CBL, CCL25, CCSER2, CCZ1, CD160, CD302, CD3E, CDK4, CDSN, CENPN, CEP55, CHEK1, CHMP7, CHRNA6, CHRNB1, CHST10, CIAPIN1,
CMKLR1, CMPK1, CNOT1, CNTLN, COG2, CORO7, COX16, COX8A, CP, CSRP1, CTR9, CYP2B7P, DDX60, DLX6, DMAC2L, DNM1L, DPH5, DR1, DRC9, DSG1, DUSP22, E2F8, ECM1, EEF1A1, EEF1G,
ELF2, ELOC, ELOVL4, EMC6, ENDOG, ENDOU, ENOSF1, ERGIC3, FAM66D, FBXO7, FECH, FEV, FLOT1, FOXD2, FOXH1, GABPA, GALNT1, GCA, GCNT2, GDI2, GDNF, GLE1, GLT8D1, GSTM4, GTF2E1,
H2BC13, HADHA, HCCS, HCFC2, HHAT, HILPDA, HMGB3, HPS5, HS2ST1, HSD17B11, HSDL2, HTR3B, HTR5A, HYDIN, IDI2-AS1, IGHMBP2, INPP4A, INTS14, IPO7, JADE2, KCNC3, KCNK7, KCNN1, KDM4B, KIR3DX1,
KLRB1, KRT23, KRT38, LENEP, LIG4, LILRA5, LILRA6, LIMD1, LINC01963, LLGL1, LLPH, LMAN1, LOC100131298, LOC51145, LSM14A, LZTS1, M6PR, MAP1A, MAP1LC3C, MAP2K3, MBIP, MDM2, MEGF8, MGAT5, MICA,
MILR1, MKLN1, MRFAP1L1, MRPL48, MRPL49, MRTFB, MTMR3, MTNR1B, MUSK, NAGK, NAV3, NDC1, NDUFS1, NDUFV2, NEK4, NKX6-1, NMT2, NNMT, NOTCH2NLA, NPLOC4, NSL1, NUCB2, NUP42, OCEL1, OR1D2,
P2RY13, PACC1, PAFAH1B1, PAPOLA, PBOV1, PDGFB, PGAP6, PGM1, PHTF1, PHTF2, PIGC, PLA2G15, PLAC4, PLOD1, PLSCR4, PPIA, PPP1CC, PPP1R12A, PRDM1, PREX2, PRKAA2, PROS1, PRPF18, PRPS1L1, PSMG2,
PTPRJ, PYGL, RAB2A, RALB, RBL1, RBM48, RBMXL2, RCHY1, REEP4, RGS11, RNF122, RPA2, RPGR, RPL12, RPL13A, RPL23A, RPL27, RPL30, RPL31, RPL32, RPL41, RPL6, RPL7A, RPL9, RPLP0,
RPLP1, RPP38, RPS12, RPS18, RPS4X, RPS6, RRH, RRN3P1, SAGE1, SCARA3, SCNN1G, SELENOT, SERPINH1, SGSH, SH3GL1, SIRPB1, SKIC2, SLC12A5, SLC14A2, SLC25A4, SLC35F2, SLC39A1, SLC39A9, SLC44A1, SLC5A7,
SLC6A2, SLC9D1, SNRNP27, SPAG7, SPTAN1, SSX1, ST3GAL4, SUOX, SYNJ1, TAAR3P, TACR3, TAS2R13, TBX4, TEX10, TFG, THOC5, TM9SF3, TMCO1, TMEM14A, TMLHE, TMPRSS5, TNFSF8, TPI1, TRAM2, TRAPPC12,
TRD, TREX2, TRGV5, TRIM44, TRMO, TRMT9B, TRPM8, TSPY1, TTC21B, TWF1, UGCG, UNC13B, UPK3A, URM1, UTF1, UTP20, VDAC3, VLDLR, VPS28, WDFY3, WNT11, YEATS2, ZFX, ZNF592, ZNF710
